Organism: Mus musculus
Source: Enrichr library Gene Perturbations from GEO
Set type: genes differentially expressed after knockdown, knockout, mutation or overexpression of the named gene
Resource: http://www.ncbi.nlm.nih.gov/geo/

Up-regulated or higher (274):
Lgals3, Zbtb32, Slc43a3, Tnfsf9, Dyrk3, Ighg, Nat14, Lgals1, Izumo1r, Tle5, Ccdc185, Tubb3, 2810429I04Rik, 1500009L16Rik, Uty, Ifitm1, Ttc39c, Cep170b, Pcdhb10, Adam8, Igkv6-15, Prr5l, Adap1, Efcab3, A330001L22Rik,
Dnase2b, AI661323, Havcr2, Eif2s3y, Pclaf, Prc1, Hpse, Epha2, Clmb, Catsperz, Ptprv, Snca, Lamc1, Evx1, 2310034O05Rik, AU015253, P2ry12, Dkkl1, Serpinb6a, Icos, Endod1, Gm15850, Calcr, Tnfrsf13c, Kif11,
Mpeg1, Mt2, Ca5b, Gm10923, Itgb7, Higd1c, C79798, Tac2, Iglc3, D330040H18Rik, 4933438K21Rik, Zdhhc2, Smpdl3b, A230059L01Rik, Igkv15-103, Gpx8, Rhag, Rpl31-ps17, 2210416O15Rik, Stk32c, Gm20747, Shcbp1, L1cam, Epha8, Ifi27l2a,
Depdc1a, Niban2, Tmprss13, Nrp1, Fgl2, Gzmk, 4930452G13Rik, Itga4, Prss16, Zfy2, Ifitm3, Krtap19-4, S100a4, Bard1, Alcam, Ccn2, Cdkn3, H2ac23, Fasl, Igkv12-46, Spry1, Plaat5, Gzmb, Orly, Gfpt2,
Stmn2, Serpina3c, Ica1l, Lag3, Bhlhe40, Mlf1, BC005561, Mrfap1, Adam19, Igkv4-72, Zc3h11d, Gja5, Rell1, Clcnkb, Ube2c, S100a6, Cdca5, Ccr2, Mreg, Clspn, Fxyd4, Lmnb1, Cx3cr1, Gypa, Ptpn3,
Mt1, Enox1, 4930432O09Rik, 6230424C14Rik, Dad1, Nhsl2, Prdm1, Mki67, Iglc2, Ccr3, Stac, Klrc1, Il12a, Stx11, Kdm5d, Smim3, Dusp14, Cebpa, Ltbp4, Tspan32, Selenop, Cd48, Klrg1, Psmb8, Deup1,
Ccna2, Cxcr6, 2310067E19Rik, Reep5, S100a8, Ctse, Hnrnpa0, Csrp2, Selenom, Paqr4, Spn, Ugt2b36, Hmx3, E2f8, Cdh5, Cacnb3, Ddx3y, Nxpe4, LOC100040645, Ighg3, H2-T18, 4930431C11Rik, 4930465K10Rik, Kif14, Cdc25b,
C130023C23Rik, AA619741, D19Ertd79e, Rap1gap2, Ccnb2, Maz, Raph1, E2f7, Klrk1, Gm20777, H2-Eb1, Ighg2b, Psg28, Kif18b, 1700120E14Rik, 2310079F09Rik, Defa24, Trav12d-3, Cd86, C030026M15Rik, Ifitm2, Uqcrb, Spib, Gm36723, Nt5el,
Samt3, Vmn1r9, Msc, A230057D06Rik, Arhgap36, Tktl1, Ret, Rnf216, Rbpj, Aldh1l2, AI429363, AU015536, Cass4, Actrt1, Slc9b2, Itga1, Lrrc52, 4921532D01Rik, Asf1b, Lypd9, Myo7b, Atp2b4, 2310030G06Rik, Crmp1, Lbr,
3110027N22Rik, Krt10, Mmp1a, Bex6, Slc22a14, Ypel4, Myadm, Kctd11, Glrx, 0610033M10Rik, Morrbid, Chn2, Mzb1, AA517023, Snrnp25, Prdx4, Kcnj8, Gm10482, S1pr5, Tjp1, Tppp, Gm20161, A630023P12Rik, Syne3, Kcnj5,
Anxa1, 1700123O12Rik, Nrn1, Astx5, C78024, Prr13, Sowahb, Il18, Gm5485, Capza3, Sema3g, AW555355, 2410012E07Rik, Itgax, Ngp, D10Ertd761e, E2f2, Rnf19a, Cphx1, Gzma, Vstm2a, Carhsp1, Esm1, 5830411K21RIK

Down-regulated or lower (326):
AA386476, 5730406G12Rik, Bend5, 1110002E22Rik, GM19888, Pdpn, Nfkbid, Tpst1, Pdlim4, Styk1, B230104F01Rik, Tfap4, 9230116N13Rik, Timm9, Gm614, Dync2li1, 4930432J09Rik, Gsx2, Rwdd3, Trmo, Tlr2, Pecr, Psmd10, Eno3, Tmem106c,
Rbm20, Lonrf1, Scart2, Dennd3, Ccdc162, Eppk1, Kctd12, Serpine2, AA986695, Ccdc62, Ifrd2, Fgd1, Tsx, Mela, G6pc3, Cfap300, Acad11, Smug1, Klhl42, 8030498B09Rik, C76554, 8430408J09Rik, Ube2t, Nhlrc3, Cand2,
Mansc1, Dstyk, AI314180, Dctd, Dynlt2a3, Zfp994, Gm7967, Klra8, Shq1, Ptcra, Miox, 1700001G17Rik, Pdia4, 5730471H19Rik, Akr1c12, Ctrl, Ninj2, Gm19325, Zfp760, 0710001D07Rik, Phrf1, Cfap96, Capn12, Egf, Aicda,
Enox2, 1700129O19Rik, Dhx35, Samd4b, Renbp, Rpl31-ps1, 4932442E05Rik, Mcm8, 5530601H04Rik, Ca1, Rrp15, Jpt2, Tnfsf8, Nadsyn1, Rdh13, Mapk13, Dntt, Fam162b, Ighg1, Zfp36, Cdc42bpg, Glrp1, Dxz4, BB283564, Vmn2r84,
Oasl2, 9530006C21Rik, Dlg3, Prickle1, Lbp, Cfap47, Fgr, Fcgr2b, Gm10750, Adat1, Abhd18, Rbm12b1, D5Ertd215e, S100g, Maged1, Gbe1, Igkv6-25, Tnfrsf21, G0s2, Zfp219, Igip, Acoxl, Misp, 6030422H21Rik, Ifit1,
A230058F20Rik, Clock, D8Ertd124e, Vwa8, Sh2d1b1, Gm19710, Nedd4, Slc25a23, Akr1c13, Spats2, Gpr15, 1700003I16Rik, Tspan4, Tgds, Zfp974, Trub1, LOC100505026, Cylc1, Vac14, Shpk, Nuak1, 1700021A07Rik, Abcg2, Ncmap, BC037034,
Hnf1a, Pptc7, Lmntd2, Ppic, 1700042O10Rik, Dmxl1, Polr1b, Rnpep, Mnd1, 2810427A07Rik, D3Ertd258e, LOC100310, Bbs2, Fhit, Foxred2, 9430082L08Rik, Prkaa1, Setmar, Cstpp1, Lefty1, AI596198, Plekha6, Hspb1, Bbof1, Decr2,
Spryd4, L2hgdh, E230008J23Rik, GM3501, Klrb1c, Muc1, Mtx2, Ccdc14, Gstz1, Cd160, Gad1os, 4930517J16Rik, Neb, Tyrobp, 6430501K19Rik, Rdh5, Ddx60, Thnsl2, Gm16491, Zc4h2, Tmem141, Sgsm2, 5430427G11Rik, LOC100503456, C76876,
Esyt3, Gm17767, Coro2a, Nap1l5, D1Ertd75e, Tha1, Drc1, A530088E08Rik, Gm16489, Gapdhs, Nrarp, 4930519N06Rik, Zdhhc23, Ccrl2, Lad1, Ccdc38, Bivm, LOC552908, H60c, St6galnac3, Trnp1, Myl10, Rnf122, Gm5891, Ggact,
Gm6756, Tirap, 4930594C11Rik, Hpgds, Ccdc136, Ifit3, Slc6a19, LOC100047123, Ppp2r3d, 4933406C10Rik, Svep1, Igf1os, Btg2, Bmyc, 5031434O11Rik, Zfp958, Plp1, Dtwd1, Oasl1, Zfp566, Gm10501, F630007L15Rik, C920006O11Rik, Gm9905, Eps8l1,
E130102C15Rik, Xlr3b, Pi4kb, Gm11767, Dcp2, Duxf3, Zfp882, Lyst, Csf2, Tmprss5, 5830474E16Rik, Mdrl, Pilrb1, Mier3, Gm5129, Mrps35, Armcx5, GM5085, Dmrta1, Zfp446, Ovgp1, B930042K01Rik, Plaur, 2610028D06Rik, Zfp267,
Zfp667, Scgn, Xist, A330023F24Rik, Spin2c, Uqcc6, 5830408C22Rik, AI597479, Flicr, Tmem176b, Tvp23a, 2410087M07Rik, Ftx, 4930529C04Rik, LOC100503057, Abraxas1, Crhbp, AI194348, AW552393, A130019P10Rik, D10Ertd638e, Bcl2, Gk5, Dmac2l, Nudt12os,
1810034E14Rik, D130084N16Rik, Adat3, Asb9, Spmip4, Mov10, Gm16405, 6030439D06Rik, Dhdh, Sfrp2, Ankrd35, Cerk, Wnk3, Cxcl10, Bambi, Cxxc5, Tfpi, A430103D13Rik, Gm1976, Rbm3os, Treml6, Myo7a, 9030425P06Rik, Mettl27, Cd200r4,
Tnf

Set: Ptpn2 KD mouse GSE53388 sample 2309
Study: GSE53388
